Gene set: Vdr KO mouse GSE2421 sample 1152
Species: Mus musculus
Database: Enrichr library Gene Perturbations from GEO
Study: GSE2421
Set type: genes differentially expressed after knockdown, knockout, mutation or overexpression of the named gene
Resource: http://www.ncbi.nlm.nih.gov/geo/

Up-regulated or higher (316):
Abca1, Adam8, Adgre1, AF251705, Aif1, Alox5ap, Anapc13, Antxr2, Anxa2, Apobec1, Apoe, Arhgdib, Arl4c, Arln, Arpc2, Arpc3, Asah1, Atp1b3, Atp5me, Atrip, AY036118, B2m, B3galnt1, B4galt6, Bag1,
Basp1, Bcap31, Bccip, C1qa, C1qb, C3ar1, Calm2, Capza2, Ccl5, Ccl9, Ccni, Ccr5, Cd302, Cd44, Cd47, Cd48, Cd53, Cd5l, Cd68, Cd72, Cd84, Cd99, Cdc34, Cdc42, Cdk1,
Cdk2ap1, Cept1, Clec4a2, Clec4d, Clic1, Clic4, Clta, Cnih1, Cop1, Cox7a2, Cox7c, Csde1, Cst3, Ctla2a, Ctla2b, Ctsc, Ctsl, Ctss, Cxcl16, Cybb, Dnajc7, Dusp1, Dynlrb1, Dynlt1a, Dynlt3,
Eapp, Eef1a1, Eef1b2, Eif3f, Eif4a1, Eif5a, Ero1a, Evi2a, Evi2b, Fau, Fbxw11, Fcgr1, Fcgr3, Fcrl2, Folr2, Fos, Fth1, Fxyd5, Fyb1, G6pdx, Gabarap, Gclm, Glipr1, Glrx, Gm10221,
Gm4076, Gm5526, Gm5805, Gm6402, Gm8225, Gmfg, Gnas, Gng5, Gpr65, Gpx1, H2-D1, H2-K1, H2-L, H2ac23, H2az1, H2bc13, Hexb, Hsbp1, Hsp90ab1, Ifi205, Ifi209, Ifi27l2a, Ifih1, Ifit3, Ifitm3,
Igf1, Il10rb, Iscu, Itgam, Itm2b, Kcnn4, Mpp1, Kxd1, Lair1, Lamtor5, Lgals1, Lgals3bp, Lgals9, Limd2, LOC100044627, LOC100048552, LOC100503721, LOC100504949, LOC630855, Lpl, Lpxn, Lst1, Ly86, Mafb, Map4k3,
Mapk1, MARC2, Mcm6, Metrnl, Mgst1, Mndal, Mpeg1, Mrpl30, Ms4a6b, Ms4a6c, Ms4a6d, Ms4a7, Myd88, Myl6, Ncf2, Nckap1l, Ndfip1, Ndufa3, Ndufv3, Nedd8, Nmt1, Oas1a, Oasl2, Oaz1, Otulinl,
P2ry6, Pacsin2, Parp9, Pcbp1, Pcna, Pdia3, Pea15a, Pf4, Picalm, Pkm, Plin2, Pltp, Pnp, Pnp2, Polr2k, Pomp, Ppia, Ppp2ca, Prdx1, Psenen, Psma2, Psma4, Psmb7, Psme2, Ptp4a2,
Ptpn18, Ptpra, Ptprc, Rab5if, Rac1, Rap1b, Rgs1, Rgs2, Rhob, Rhoq, Rnase4, Rnaset2a, Rnf130, Rnf149, Rpl11, Rpl13, Rpl17-ps10, Rpl17-ps9, Rpl19, Rpl26, Rpl27, Rpl3, Rpl34, Rpl35, Rpl35a,
Rpl36, Rpl36al, Rpl36a, Rpl37a, Rpl37rt, Rpl38, Rpl39, Rpl4, Rpl5, Rpl6, Rpl7, Rpl7a, Rpl9, Rps11, Rps14, Rps15, Rps15a, Rps2, Rps21, Rps23, Rps24, Rps25, Rps26, Rps27a, Rps27rt, Rps28,
Rps3, Rps3a1, Rps4x, Rps6, Rps6-ps4, Rtn4, Rtp4, S100a4, S100a6, Saraf, Scand1, Cd36, Scpep1, Sdcbp, Serpinb6a, Sft2d1, Spp1, Shisa5, Sirpa, Slamf9, Slc40a1, Slfn2, Slfn8, Slirp, Snrpe,
Snx17, Snx2, Spi1, Sptssa, Sqstm1, Srp54a, Srsf5, Stap1, Stk17b, Supt5, Susd6, Svbp, Taf10, Tcp1, Tgfb1, Tgfbi, Themis2, Tifa, Timp2, Tlr8, Tm6sf1, Tma7, Tmem160, Tmem176b, Tmsb4x,
Tmub2, Lcp1, Tpd52, Tprg1l, Tuba1b, Uqcrb, Vamp8, Vdac3, Vim, Wnk1, Ybx1, Ywhah, Zdhhc14, Zfp622, Znrd2

Down-regulated or lower (284):
Cltc, Atp6v0d1, Ctnnb1, Eif3g, Nisch, Cpsf1, Coxfa4, Cfl1, Rilpl2, Sema4d, Acp5, H3f3b, Nagk, Impact, Atp5f1c, Myo1f, Rpl41, Nucb1, Gnl3, Rac2, Iqsec1, Tapbp, Tpra1, Arpc1a, Lgals3,
Cstb, Dapk1, Adgre5, Pebp1, Tecpr1, Polr2l, Plxnb2, Rab7, Idh1, Gm10268, Ndufb3, Cd9, Arrb2, Lamp1, Rnh1, Oaz1-ps, Actr2, Lrp1, Crip1, Bri3, Slc6a8, Atp6ap2, Litaf, Cd74, Sbds,
H2-Eb1, Tlr2, Ctsz, Prkcb, Rpl23, Slc11a1, Blvrb, Pfn1, Rpl23a, Ctsb, Rpl27a, Rps18-ps6, Atp6ap1, Stt3b, Atp6v0e, Lilrb4a, Hipk2, Ninj1, Pla2g7, Eif3c, Emb, Dhrs7, Tomm6, Atp5pf, Slc25a3,
Nr1h2, Rplp2, Etfa, Pabpc1, Ccrl2, Psmd8, Gm10335, Atp5f1b, Eef2, Esyt1, Ftl2-ps, Slc38a1, Gm2a, Pgd, Evl, Lgmn, Nrp2, Ptpre, Tep1, Rpl14, Cebpb, Npc1, Sh3bgrl3, Atp6v1e1, P2rx4,
Pmp22, Gpnmb, Pabpn1, Sub1, Pld3, C1qbp, Pdgfa, Arglu1, Neat1, Capzb, Rpl13a, Ifi30, Vcp, Calr, Ubb-ps, Ap2s1, Bax, Xist, Mfge8, Lxn, Card19, Dync1h1, Lipa, Gpr137b-ps, Chchd2l2,
Msrb1, GM3601, Tmbim6, Atp5mc1, Prkcd, Cops9, Atp5f1e, Bhlhe40, Atp6v0c, Vps26a, Lyz1, Il11ra3, Rpl12, Aplp2, Txn1, Arhgef1, Anxa5, Hexa, Fbxo38, Atad3a, Septin9, Gadd45a, Cox6c, Slc25a5, Hspa5,
Csf1r, Dhrs3, Atp6v1g1, Tceal9, Aldoa, Tgm2, Mroh1, Morf4l1-ps1, Lyz2, Mt1, Mindy1, Ldha, Tmem131, Gm11702, Cerk, Ckb, Man2b1, Capn15, Ptma, Shkbp1, Ndufs7, Creg1, Mpc1, Niban2, Lamtor3,
Atp5mc3, Fabp5, Mif, Itgax, Tpt1, Gabarapl1, Clec7a, Actn4, Plxnd1, Psmb3, Vti1b, Vdac2, Hnrnpll, Timm8b, Slc39a7, Flna, Spcs3, Sec61g, Alas1, Atp6v1b2, Grn, 2700079J08Rik, Csk, Fabp4, Ctsa,
Dgkz, Tcirg1, Sgk1, Cyth1, Dnmt3a, Itgb2, Rps17, Rpl28, Slc29a1, Tmsb10, H2-Aa, Ucp2, Laptm5, Psmb5, Csf2rb2, Tyrobp, Cd52, Slc15a3, Elovl1, Tkt, Actg1, Nhsl3, Arhgdia, Ptk2b, Tbxas1,
Renbp, Ilk, Hnrnpf, Gsto1, Blnk, Gns, S100a11, Vps28, Aamp, Gm10709, Brd4, Rps5, Rabac1, Myo9b, Tnip1, Cyba, Gng12, Psmd14, Sdhb, Gm16374, Psap, Rpn1, Gas6, Acadvl, Gltp,
Ftl1, Cnppd1, Ndufs3, Lrpap1, Gpr137b, Npc2, Plk2, Myof, Cic, Cox5b, Anpep, Emp3, Cox4i1, Arpc1b, Selenop, Abcg1, Gba1, Ctsh, Akr1a1, Fcgr2b, Actb, Rplp1, Edem2, Slc48a1, Ccl6,
BC094435, Atp6v1c1, Snrpg, Ctsd, Unc93b1, Trem2, Psmb4, U2af2, Taldo1
